# CPC014 HT29 6H-BRD-K83972459-10.0

Organism: Homo sapiens
Source: Enrichr library LINCS L1000 Chem Pert
Set type: genes differentially expressed after treatment with a drug or compound
Resource: https://clue.io/

Up-regulated or higher (104):
- CALD1 (caldesmon 1)
- KLF9 (KLF transcription factor 9)
- BFSP2 (beaded filament structural protein 2)
- KIF15 (kinesin family member 15)
- CYP2C9 (cytochrome P450 family 2 subfamily C member 9)
- APOE (apolipoprotein E)
- TCF12 (transcription factor 12)
- VWA7 (von Willebrand factor A domain containing 7)
- PHGDH (phosphoglycerate dehydrogenase)
- CAPN9 (calpain 9)
- OGFRL1 (opioid growth factor receptor like 1)
- NOTCH1 (notch receptor 1)
- CFH (complement factor H)
- ADH5 (alcohol dehydrogenase 5 (class III), chi polypeptide)
- ACAT2 (acetyl-CoA acetyltransferase 2)
- PLPBP (pyridoxal phosphate binding protein)
- DDX28 (DEAD-box helicase 28)
- DUT (deoxyuridine triphosphatase)
- CCND2 (cyclin D2)
- HMOX2 (heme oxygenase 2)
- PSMA2 (proteasome 20S subunit alpha 2)
- GHR (growth hormone receptor)
- CACNA1D (calcium voltage-gated channel subunit alpha1 D)
- ABI2 (abl interactor 2)
- TRIM13 (tripartite motif containing 13)
- PPFIBP2 (PPFIB scaffold protein 2)
- ARHGAP28 (Rho GTPase activating protein 28)
- MAIP1 (matrix AAA peptidase interacting protein 1)
- GCFC2 (GC-rich sequence DNA-binding factor 2)
- LINC00588 (long independently transcribed non-coding RNA 588)
- ATXN2L (ataxin 2 like)
- ENSA (endosulfine alpha)
- ANKRD36BP2 (ankyrin repeat domain 36B pseudogene 2)
- SZRD1 (SUZ RNA binding domain containing 1)
- RASA1 (RAS p21 protein activator 1)
- CCDC144A (coiled-coil domain containing 144A)
- BTN2A2 (butyrophilin subfamily 2 member A2)
- FOXC2 (forkhead box C2)
- NSG2 (neuronal vesicle trafficking associated 2)
- ARHGEF5 (Rho guanine nucleotide exchange factor 5)
- CBLL1 (Cbl proto-oncogene like 1)
- BTD (biotinidase)
- TAF1A (TATA-box binding protein associated factor, RNA polymerase I subunit A)
- CNKSR1 (connector enhancer of kinase suppressor of Ras 1)
- GNAT1 (G protein subunit alpha transducin 1)
- P4HTM (prolyl 4-hydroxylase, transmembrane)
- P4HA2 (prolyl 4-hydroxylase subunit alpha 2)
- H4C3 (H4 clustered histone 3)
- SKP1 (S-phase kinase associated protein 1)
- NR0B1 (nuclear receptor subfamily 0 group B member 1)
- ITIH4 (inter-alpha-trypsin inhibitor heavy chain 4)
- C1orf54 (chromosome 1 open reading frame 54)
- RAD50 (RAD50 double strand break repair protein)
- SMG7-AS1 (SMG7 antisense RNA 1)
- MAPKBP1 (mitogen-activated protein kinase binding protein 1)
- GNAI3 (G protein subunit alpha i3)
- C1orf116 (chromosome 1 open reading frame 116)
- MIA2 (MIA SH3 domain ER export factor 2)
- C2CD2L (C2CD2 like)
- GTF2H3 (general transcription factor IIH subunit 3)
- SORBS3 (sorbin and SH3 domain containing 3)
- H2BC11 (H2B clustered histone 11)
- NFIB (nuclear factor I B)
- EI24 (EI24 autophagy associated transmembrane protein)
- CSF2RA (colony stimulating factor 2 receptor subunit alpha)
- CYP2A7 (cytochrome P450 family 2 subfamily A member 7)
- ALPK1 (alpha kinase 1)
- APPBP2 (amyloid beta precursor protein binding protein 2)
- HIGD1B (HIG1 hypoxia inducible domain family member 1B)
- CAPN10 (calpain 10)
- EPOR (erythropoietin receptor)
- FBXO24 (F-box protein 24)
- TM9SF3 (transmembrane 9 superfamily member 3)
- CAMK2B (calcium/calmodulin dependent protein kinase II beta)
- ZNF91 (zinc finger protein 91)
- BAIAP2 (BAR/IMD domain containing adaptor protein 2)
- AIRIM (AFG2 interacting ribosome maturation factor)
- CLU (clusterin)
- OXA1L (OXA1L mitochondrial inner membrane insertase)
- PPIA (peptidylprolyl isomerase A)
- ATP6V0A1 (ATPase H+ transporting V0 subunit a1)
- PKP3 (plakophilin 3)
- GET3 (guided entry of tail-anchored proteins factor 3, ATPase)
- ODR4 (odr-4 GPCR localization factor homolog)
- MTHFD2 (methylenetetrahydrofolate dehydrogenase (NADP+ dependent) 2, methenyltetrahydrofolate cyclohydrolase)
- BCL7C (BAF chromatin remodeling complex subunit BCL7C)
- CLEC16A (C-type lectin domain containing 16A)
- EGFR (epidermal growth factor receptor)
- ETV2 (ETS variant transcription factor 2)
- INKA2 (inka box actin regulator 2)
- HTR5A (5-hydroxytryptamine receptor 5A)
- MEAK7 (MTOR associated protein MEAK7)
- ITPR1 (inositol 1,4,5-trisphosphate receptor type 1)
- HNRNPA3 (heterogeneous nuclear ribonucleoprotein A3)
- DCN (decorin)
- CD84 (CD84 molecule)
- DCLK1 (doublecortin like kinase 1)
- JUN (Jun proto-oncogene, AP-1 transcription factor subunit)
- CILP (cartilage intermediate layer protein)
- CEP68 (centrosomal protein 68)
- C2CD5 (C2 calcium dependent domain containing 5)
- ENDOU (endonuclease, poly(U) specific)
- MTF2 (metal response element binding transcription factor 2)
- PLS1 (plastin 1)

Down-regulated or lower (68):
ETV4, HSPA1A, AK2, ARHGAP15, ACTN4, LMO4, MACF1, ATP2B1, FMO2, B3GALT1, ALX3, AKR1C1, CHL1, F2R, DPP6, C14orf93, UBE3C, TRIO, HLA-DRA, CALM1, IFNA2, RANBP9, PRR15L, AKR7A3, EFCAB14,
TRPM3, ZMYM2, EXOSC4, COL4A6, ACRV1, TSPAN4, NPRL2, APOBR, FKBP4, AURKA, FCMR, TMEM242, MRPL19, JMJD6, MTCL1, JADE2, CLN5, LPGAT1, KDSR, FAT1, HIF1AN, PSORS1C2, ACOT7, BAHCC1, EPB41L1,
ARNT2, IL13RA1, COBLL1, ATXN7L1, CTTN, CISD1, GPRASP3, NSD2, PCM1, BMP1, CASP3, ALDH3A2, CEP57, EHD1, SMNDC1, ADM, ITGA6, CDK5RAP3
